CPC015 MCF7 24H-thiocolchicoside-10.0
Homo sapiens, Enrichr library LINCS L1000 Chem Pert

Set type: genes differentially expressed after treatment with a drug or compound
Resource: https://clue.io/

Up-regulated or higher (11):
- ANKRD12 (ankyrin repeat domain 12)
- ARID4B (AT-rich interaction domain 4B)
- CDKN2A (cyclin dependent kinase inhibitor 2A)
- CNOT8 (CCR4-NOT transcription complex subunit 8)
- CPNE6 (copine 6)
- JMJD7 (jumonji domain containing 7)
- MEAK7 (MTOR associated protein MEAK7)
- MROH9 (maestro heat like repeat family member 9)
- PPP1R14B (protein phosphatase 1 regulatory inhibitor subunit 14B)
- SRSF11 (serine and arginine rich splicing factor 11)
- XPO7 (exportin 7)

Down-regulated or lower (12):
EPAS1, FEZ2, ZC3H7B, SEC22B, EFCAB11, EIF1AX, ABHD6, TBPL1, ACTL7A, CLEC16A, FBXO38, LDB3
